Gene list: Apc Knock Hcec 1Ct GSE152562 1
Species: Homo sapiens
Database: Enrichr library RNAseq Automatic GEO Signatures Human
Study: GSE152562
Set type: genes differentially expressed between conditions of a GEO RNA-seq study

Up-regulated or higher (250):
ABT1, ADAMTS8, AGPAT5, AKR1C1, AKR1C2, ANLN, ANP32A, ANP32B, ANP32E, ARHGAP11A, ARL4D, ASPH, AURKA, BAZ1B, BIRC5, BRIX1, BTF3L4, C1QBP, C1R, CACYBP, CARMIL1, CAVIN2, CBX3, CCNA2, CCNB1,
CCND2, CCT5, CCT6A, CDC25B, CDCA7, CDCA8, CDK1, CDK4, CENPF, CEP55, CHN1, CIP2A, CLMP, CLSPN, COL3A1, CRISPLD2, CRYBG1, CSE1L, CTSC, CXCL3, DAZAP1, DDX18, DDX21, DEK, DEPDC1,
DNMT1, DPP4, DPYSL3, DUT, E2F1, EIF1AX, ELOA, EML5, ETS2, EXOSC3, EYA4, FADS1, FAM149B1, FBLN5, FGF7, FIBIN, FKBP5, GASK1B, GCLM, GK, GNG2, GPR63, GTF2F2, GULP1, H3-3B,
H4C3, HAND2, HDGF, HGF, HIGD1A, HK2, HMGB1, HMGB1P5, HMGB2, HNRNPA1, HNRNPA3, HNRNPC, HNRNPD, HNRNPDL, HNRNPF, HNRNPK, HNRNPU, HS3ST3A1, HSPD1, HSPE1, IFI44L, ILF3, INSIG1, IRS2, ITFG2,
IVNS1ABP, JUNB, KCNK12, KCNMA1, KIF11, KIF20B, KPNA2, KPNB1, LBR, LDLR, LIN7A, LMNB2, LOC102724594, LRP8, LSM2, MAD2L1, MAT2A, MCM2, MCM3, MCM4, MCM6, MCM7, MFHAS1, MMD, MME,
MPHOSPH6, MTMR2, NAA50, NASP, NBL1, NDC1, NFE2L2, NGDN, NIBAN1, NOL11, NOLC1, NOP56, NR2F1, NRP2, NUCLEOLIN, NUP93, ODC1, PA2G4, PAGR1, PBK, PBX1, PCLAF, PDPN, PDS5A, PHLDA1,
PITX1, PLSCR1, PNRC2, POLD3, POLE3, POLR3G, PPIF, PPP4R3A, PRPF19, PRSS12, PSMD11, PSMG1, PTGER2, PTGES3, PTGR1, PXK, RAD51AP1, RAN, RANBP1, RBM17, RBM8A, RBMX, RCC1, RMND5A, RP11-561B11.2,
RPIA, RRM1, RRM2, SAPCD2, SCD, SEC11A, SEMA3A, SEPHS1, SERBP1, SET, SFPQ, SHCBP1, SLC8A1, SMC2, SMC3, SMC4, SNRPD1, SNRPD3, SNRPE, SNRPF, SNRPG, SORD, SOX12, SPON2, SRR,
SRSF1, SRSF2, SRSF3, SRSF7, SSRP1, STEAP1B, STK39, STOM, SUPT16H, SYNC, SYNCRIP, TBX2, TCF12, TCP1, TFAM, TFPI2, TGFBI, THAP11, THRB, TIMM21, TKT, TLE3, TM4SF1, TMPO, TOMM22,
TOP1, TOP2A, TRA2B, TRIM59, TRMT6, TRPA1, TSC22D3, TTLL12, TUBA1B, TUBA4A, TUBB, TWIST1, TWIST2, TYMS, UBA2, UBE2S, UCK2, UHRF1, USP1, USP13, USP46, WBP11, WDR77, ZNF618, ZWILCH

Down-regulated or lower (250):
BIRC3, SLC35E3, RP11-331G2.6, CYSTM1, ANGPTL4, ANXA2, WIPF1, FHL2, EIF3F, SAA1, DUSP23, APOBEC3C, LY6K, BEX4, ATXN3, FGF14, FLRT2, TLR4, RSPH3, NFASC, ABI3BP, DSG2, ZNF26, CADM3, ALPK2,
PTPN14, USP53, COL27A1, COL5A1, TNFAIP2, GALNT6, MYPN, ZMAT3, CPM, MALL, PIK3CD, CXXC5, HMGA2, CCDC80, TBC1D8B, ITGBL1, SMURF2, CLU, HINFP, RP11-402K9.1, PLXNA2, MRNIP, CPA4, SLC2A8, TPM1,
PHACTR2, CCL5, VCAM1, WHAMMP3, PINK1, TNRC18, LENG9, FFAR4, ERCC6, MX2, DAB2, SLC20A1, OPTN, PLCXD1, ARHGAP29, CYB5R3, GRK5, MT1L, CLN3, SAMD14, WNK4, PLCB4, OPHN1, ZNF493, NUGGC,
SLC29A4, AP000769.1, NEDD9, STK10, PLXNA3, RAB40B, ADAM12, CACNA1A, INMT, GOLGA8B, OXTR, TRIML2, MFAP5, CCDC8, FEZ1, RTN1, NCKAP1L, SLC8B1, SHOX, LYN, AFAP1, SIL1, SFRP1, DNAI4, AKAP12,
PRR5L, UACA, LRP10, KRABD1, COL8A1, POPDC1, FGD4, HOXC9, KCNJ6, STING1, RASSF6, MDM2, ANKRD1, SFT2D2, MICA, TMEM156, SLC9A7, CSPG4, KRT7, FBN2, TMEM213, FST, PPP2R2B, AC156455.2, FLI1,
GREM1, GLS, RGS4, TLCD2, SLCO1A2, CCPG1, CYP1B1, CNKSR3, AOX1, CDKL5, LDLRAD2, TNFAIP3, COL13A1, QPRT, CHST15, EMB, SGIP1, DENND3, IL7R, MGAT4C, SPTLC2, LTO1, RP11-551L14.4, AC009950.1, SULT1B1,
ZNF556, ZKSCAN3, ALDH3B1, LMO7, KLK10, C6orf132, KCNK6, AHNAK2, SLC17A9, POLR2J3, EMC10, BEX1, KIAA1549L, A1BG, NMNAT2, STC2, DNAJB7, KRT26, MACROD2, FN1, DACT3, PLEKHA1, DPY30, IGFBP4, SERPINE2,
KANK3, MGAT1, EHD1, SVIL, COL4A1, ATP8B1, PGM2L1, MBP, CCND1, DST, RPAP2, IKZF3, CA5A, ZC4H2, ALDH5A1, ECHDC2, DSTN, SAT1, MACF1, GOLGA8A, TRMT9B, SERTAD4BP, CYB561A3, ZNF83, SRGN,
FCHSD1, CDIN1, SERPINE1, STAG3L2, LETM2, MIPOL1, KIAA1328, CMB9-22P13.1, SLC43A2, BCAS4, GRAMD2B, TIMP3, MAP1B, NRK, RNF182, SPOCK1, ACOT11, HERC2P9, RPS27L, ZNF587, ADAMTSL1, LINC02210, CFLAR, ARSD, SQSTM1,
FBLIM1, PCDHA10, ZNF383, IFFO1, CHST2, DUXAP9, SULF1, XKR5, PLXDC1, PPME1, SUSD3, RSRP1, CDKN1A, HOXC8, RP11-124L9.2, BCO2, TMEM33, KLF2, PCDHGA6, TNFRSF10A, MAP2, IGFBP3, TIMP1, ZNF793, SLC9A4
